Gene set: CAMKV
Species: Homo sapiens
Database: Harmonizome dataset CM4AI KOLF21J CRISPRi Gene Perturbation Atlas
Description: CaM kinase-like vesicle-associated.  (NCBI Entrez Gene Database, 79012)
Set type: gene perturbation
Association: gene-gene perturbation associations by differential expression of gene A following perturbation of gene B
Measurement: gene expression by RNA-seq

Increased expression (254):
DMP1, OR4F17, SMAP1, FABP1, CD163, GLUD2, PKP1, HES5, HES3, SOX17, CCL2, GJB1, SERPINA11, SDR9C7, SLC26A9, RHOXF2, SLC35D1, IL12RB1, PTTG2, OR2A2, CYP26C1, AGTR1, ARV1, MYO7B, DNAJC5B,
AKR7L, FOXR1, ASB10, JCHAIN, MRC1, CLEC14A, RSPH1, MPP4, LVRN, EVPL, SLC10A6, EPHB3, OR6J1, CCDC87, PTGS2, RRP12, IL2RA, TUBB1, GPR26, TRIM74, BSX, LCN12, KHDC3L, COPZ2, RIMBP3C,
C1GALT1C1L, MISP, RECQL, SCIN, MAP1LC3C, PNMA6F, SPATS1, MT3, RAX2, CAPN9, GPR35, ZG16, TCERG1L, DUSP8, ELOVL3, STX11, TNFSF8, EIF2S3B, CCDC9B, ANGPTL8, SPICP3, REELD1, NHERF4, H3-7, SMIM43,
EZHIP, PEAK3, CPHXL, GARIN6, CCN5, ASDURF, OR1C1, MYEOV, SPDYC, PRR18, PDE1B, MYH13, TLR4, SCRT2, CACNA1S, LRIT3, PSAPL1, GOLGA6L4, AMBN, NR0B2, DDTL, OR2D2, SPATA22, ARMCX5-GPRASP2, KCND3,
VSIG8, ARL14EPL, GATA3, MS4A5, ANKRD13D, GPR85, GPR83, PNPLA1, TUBA3D, BPI, CDH19, CDH16, APOC4, CBX3, SLC29A2, PCDHGA3, LMOD2, SEC14L3, CER1, PDZRN4, CATIP, SPATA3, SPINK9, EDN3, EXTL1,
CSTA, AQP8, CXCR6, CTAGE1, DUOX2, ABLIM2, C2orf66, IL21R, GOLGA6B, DCDC2B, TEX12, MUC7, CAPSL, POU4F3, SERPINB3, KCNA2, IL27, OTP, MGP, WNT1, SRD5A2, BTG4, MZB1, NKX6-1, ALDH3A1,
SIRPG, ZC3H11D, PTPN22, LY96, ANKRD55, HTR1B, GPR62, PENK, LHX2, FAT3, TRIM7, CFI, ZNF132, TECRL, ADRA1B, MC5R, EIF3CL, HSF4, PRND, PRSS54, ANKRD2, PTCRA, TRPM8, ABCA13, TBC1D26,
POTEI, ANKRD33, ZNF217, SUN3, PAGE2B, NUTM2D, TMEM150B, GABRD, SPAG11A, KCNK3, R3HDML, CRELD2, TRAF3IP3, TAS2R46, TAS2R43, TFAP2A, TGM1, KCNK9, NGB, SPDEF, C17orf107, UXT, PLAU, VN1R1, MLIP,
GPR34, RBM20, RASL11A, CASQ1, SEC62, RPL35A, SEMA4A, TAS1R1, TERF2IP, MPHOSPH8, KYAT1, GZF1, POLR2M, FOS, JADE2, MEF2A, USP20, PCED1A, ULK4, BTBD6, NLGN3, ZNG1B, CD163L1, NDUFA1, RETSAT,
DNMBP, FHDC1, FCF1, TACR3, RNF169, SVBP, NDUFS1, SPHK2, NOM1, SLC16A3, USP33, ACTN2, STARD7, DHX38, ACVR1B, ENTPD4, ZFP41, CBL, USP27X, CTR9, MREG, METAP1, APAF1, RBM17, AHSA1,
RPS6KA2, ZBED3, PCF11, TFB2M

Decreased expression (101):
- TMEM276 (transmembrane protein 276)
- SLC13A5 (solute carrier family 13 member 5)
- BTN2A2 (butyrophilin subfamily 2 member A2)
- TULP4 (TUB like protein 4)
- EPSTI1 (epithelial stromal interaction 1)
- IKZF3 (IKAROS family zinc finger 3)
- NT5E (5'-nucleotidase ecto)
- LRRC66 (leucine rich repeat containing 66)
- ARHGAP11A (Rho GTPase activating protein 11A)
- PAX5 (paired box 5)
- ATXN7L2 (ataxin 7 like 2)
- KIRREL2 (kirre like nephrin family adhesion molecule 2)
- KLK1 (kallikrein 1)
- IDO2 (indoleamine 2,3-dioxygenase 2)
- MTMR10 (myotubularin related protein 10)
- CEP131 (centrosomal protein 131)
- TOP1 (DNA topoisomerase I)
- TSEN2 (tRNA splicing endonuclease subunit 2)
- MAMDC4 (MAM domain containing 4)
- RCE1 (Ras converting CAAX endopeptidase 1)
- TM4SF18 (transmembrane 4 L six family member 18)
- CDH26 (cadherin 26)
- PRPH2 (peripherin 2)
- TYMP (thymidine phosphorylase)
- MFSD6L (major facilitator superfamily domain containing 6 like)
- C6orf132 (chromosome 6 open reading frame 132)
- NUBPL (NUBP iron-sulfur cluster assembly factor, mitochondrial)
- BLACAT1 (BLACAT1 overlapping LEMD1 locus)
- FITM2 (fat storage inducing transmembrane protein 2)
- GDF3 (growth differentiation factor 3)
- RBM19 (RNA binding motif protein 19)
- FCHSD1 (FCH and double SH3 domains 1)
- RNPEP (arginyl aminopeptidase)
- INPP5E (inositol polyphosphate-5-phosphatase E)
- ASPHD2 (aspartate beta-hydroxylase domain containing 2)
- UBE2L5 (ubiquitin conjugating enzyme E2 L5)
- NLRP10 (NLR family pyrin domain containing 10)
- PTGER2 (prostaglandin E receptor 2)
- COL9A2 (collagen type IX alpha 2 chain)
- LRG1 (leucine rich alpha-2-glycoprotein 1)
- PRDM7 (PR/SET domain 7)
- GPAT3 (glycerol-3-phosphate acyltransferase 3)
- CD19 (CD19 molecule)
- CHRNG (cholinergic receptor nicotinic gamma subunit)
- CNGA4 (cyclic nucleotide gated channel subunit alpha 4)
- PRB2 (proline rich protein BstNI subfamily 2)
- TMEM40 (transmembrane protein 40)
- FPR1 (formyl peptide receptor 1)
- SPDYE6 (speedy/RINGO cell cycle regulator family member E6)
- TTC29 (tetratricopeptide repeat domain 29)
- HNF1B (HNF1 homeobox B)
- FBXL22 (F-box and leucine rich repeat protein 22)
- LYPLA1 (lysophospholipase 1)
- CD8A (CD8 subunit alpha)
- CFAP53 (cilia and flagella associated protein 53)
- TIE1 (tyrosine kinase with immunoglobulin like and EGF like domains 1)
- SPON2 (spondin 2)
- TRAPPC9 (trafficking protein particle complex subunit 9)
- ATL2 (atlastin GTPase 2)
- FXYD3 (FXYD domain containing ion transport regulator 3)
- ZMYND12 (zinc finger MYND-type containing 12)
- ALAS2 (5'-aminolevulinate synthase 2)
- TMF1 (TATA element modulatory factor 1)
- NUCB1 (nucleobindin 1)
- A1BG (alpha-1-B glycoprotein)
- RNF40 (ring finger protein 40)
- PPP1R3C (protein phosphatase 1 regulatory subunit 3C)
- MAPK15 (mitogen-activated protein kinase 15)
- ICAM4 (intercellular adhesion molecule 4 (Landsteiner-Wiener blood group))
- ALG11 (ALG11 alpha-1,2-mannosyltransferase)
- HES4 (hes family bHLH transcription factor 4)
- PTDSS2 (phosphatidylserine synthase 2)
- POLR2C (RNA polymerase II subunit C)
- MED9 (mediator complex subunit 9)
- NOL9 (nucleolar protein 9)
- EDEM3 (ER degradation enhancing alpha-mannosidase like protein 3)
- STS (steroid sulfatase)
- PSD4 (pleckstrin and Sec7 domain containing 4)
- SSC4D (scavenger receptor cysteine rich family member with 4 domains)
- ITGA6 (integrin subunit alpha 6)
- OBSCN (obscurin, cytoskeletal calmodulin and titin-interacting RhoGEF)
- SNRPB (small nuclear ribonucleoprotein polypeptides B and B1)
- DLL3 (delta like canonical Notch ligand 3)
- BUB1B-PAK6 (BUB1B-PAK6 readthrough)
- DDX27 (DEAD-box helicase 27)
- TUBB6 (tubulin beta 6 class V)
- NCAM2 (neural cell adhesion molecule 2)
- IL1A (interleukin 1 alpha)
- MCRIP2 (MAPK regulated corepressor interacting protein 2)
- NOP2 (NOP2 nucleolar protein)
- PARN (poly(A)-specific ribonuclease)
- CCBE1 (collagen and calcium binding EGF domains 1)
- SZRD1 (SUZ RNA binding domain containing 1)
- SETD5 (SET domain containing 5)
- KLHL20 (kelch like family member 20)
- MOG (myelin oligodendrocyte glycoprotein)
- LCN2 (lipocalin 2)
- TMEM272 (transmembrane protein 272)
- LEFTY1 (left-right determination factor 1)
- CDKN1B (cyclin dependent kinase inhibitor 1B)
- HIKESHI (heat shock protein nuclear import factor hikeshi)
